Organism: Rattus norvegicus
Source: Enrichr library DrugMatrix
Set type: genes differentially expressed in rat or human cells and tissues after a compound
Resource: https://ntp.niehs.nih.gov/drugmatrix/

Up-regulated or higher (300):
Farsb Tyrobp Gss Dnpep Coro1b Lrba Txnip Hspe1 Sdf2l1 Lat Ifit3 Ccng1 C2 Orm1 Stk10 Shisa5 Septin1 Ttc1 RGD1561181 Myadm Dohh Slpi Mgmt Tpm2 Nkg7
Cd63 Fkbp1a Prelid1 Nsun2 Plac8 Rab4b RGD1563521 Psmg1 Ddx1 Canx Cox19 Gpsm3 Irf7 Smad5 Slc6a18 Clec4a3 Ywhag Ppa1 Tmem176a Alox5ap Lamp1 Sumo3 Smco4 Lcp1 Ctss
Helz2 Ptpn18 Selenop C1qa Gstp1 Vsir Slc25a3 RT1-DMb Tagln Pdlim1 Penk Ccl6 RT1-Da Hal Rpl35a Fcna Bri3 Rassf5 Skap2 Bach1 Glmp Rasa3 Ndufs7 Limd2 Hmox1
Npm1 Tbc1d2b Taldo1 Itgb2 Cd53 Cpne3 Lcn2 Ppp1cc Hck Acp5 Psmc1 Map4k2 Creld2 Itpa Eif2s1 Atp5po Fth1 Cxcl12 Ybx1 Ndufb8 Rps3a Id1 Cma1 Rps17 Fcgr1a
Pgghg Nme2 Cavin3 Npc2 Khk Psme2 Ccl5 C1qc Git2 Rtl8a Tgfbr1 Nap1l4 Pmvk Nme1 Usp18 Col4a1 LOC498277 Rai14 Ralb LOC100910973 Wdr1 Apobec1 Adgre5 Psmb9 Rapsn
Rhoc Mif Pfdn5 Dhrs1 C1qb Uqcrc2 Slc40a1 Dennd4b Rpl6 Rps20 Flna Ripk3 Srgn Stmp1 Fuca1 Rhog Isca1 Apoe Lgals1 Septin2 Lyz2 Atp5mc2 Prdx1 Dusp2 Oas1k
Etfb Ddx27 Acaa2 Alox15 Fcgrt Cc2d1b Atp6v1c1 Lgals3bp Ebf3 Papss1 Lix1l Stat3 Rps19 Pitpnm1 Trim28 Cycs Msrb1 Mgat3 Cln6 Samd9 Ogfrl1 Nedd4 Vim Anxa1 Manf
Larp7 Npy Cmtm7 Tmem126a Gda Grn Tnpo3 Tpsb2 Psmb10 Rab29 Vcam1 Hspa8 Rraga Psma1 Tpm4 Sdhb Psme1 Arhgdib Degs1 Fcgr3a Rgr Atp1a3 Cox5a Tnip1 Vps29
Rheb Slc7a7 Rab11a Cox14 Eif3g Mob1a Kmt5c Pttg1ip Fcf1 Clic2 Rexo2 Myo1g Tmem50a Erp29 Lyar Id3 Aif1 Emc6 Akr1a1 Map2k1 Smpd1 Lamtor1 Fbl Ppp3ca Mrpl17
Mdh2 Pycard Ostf1 Ly86 Ctla2a Ldha Anapc5 Prf1 Fabp4 LOC366772 C1qbp Apoa1 Psma6 Pglyrp1 Unc119 Tsc22d1 Gpnmb Cotl1 Cops9 Rnf10 Dnase1l3 Kansl2 Psmb3 Rpl29 Isyna1
Trex1 Lrg1 Serp1 Gpx8 Lsp1 Utp3 Coa5 Cuta Sparc Tmed10 Sft2d1 Septin9 Fkbp11 Ypel3 Pgam1 Ifit2 Bud23 S100a4 Rnf114 Oasl Tmbim6 Cd74 Sub1 Chst12 C5ar1
Pcolce Rab38 Nsa2 Cstb Naxe Fbxw11 Pnp Rpl39 Mrps16 Acta2 Adamts9 Dpp7 Marcks Itm2c Cdh1 Tmem86a Eef1b2 LOC120101643 Tor1aip1 Thpol1 Ppp1r18 Jchain Stat2 Rpl12 Fmnl1

Down-regulated or lower (300):
Abcb10, Abcb6, Abtb1, Actl6a, Adora3, Akap12, Akap17a, Akt1, Akt2, Alad, Alas2, Als2cl, Ankrd10, Ankrd13c, Anp32e, Arf5, Arhgap11a, Arl4a, Arl5c, Arl6ip5, Asb6, Asns, Atad2, Atosb, Atp2b1,
B3GNT1, Bcas2, Blk, Bnip3l, Bpgm, Brox, Bst1, Btg2, Ca2, Calm3, Carhsp1, Ccna2, Ccni, Cd36, Cd37, Cdc45, Cdc50a, Cdca4, Cdca8, Cdip1, Cdk1, Cdkn2c, Cdr2, Ceacam1, Cenpt,
Cfl1, Churc1, Cic, Clk3, Clk4, Cltc, Cnot10, Cnot8, Cnppd1, Copb2, Cpeb4, Cs, Ctbp1, Cxxc5, Cyb561a3, Cyb5a, Dazap1, Ddx54, Dek, Dennd5a, Dhrs11, Dlgap5, Dnajc9, Dnmt1, Dot1l,
Dusp7, Dut, Dync1i2, Ebf1, Eef1e1, Eif5, Emb, Eri1, Espl1, Fam111a, Fam117a, Fam174a, Fbxo7, Fbxw5, Fcnb, Fech, Fem1b, Fmnl3, Fn3k, Furin, Gabarap, Gadd45a, Gata1, Gclc, Gclm,
Glcci1, Glod5, Gmfg, Gpcpd1, Gripap1, Guk1, Gypc, H1f0, H2ax, H2az2, Haus4, Hectd1, Hemgn, HIAT1, Hipk1, Hk1, Hmbs, Hmga2, Hmgb1, Hmgb2, Hnrnpk, Hnrnpm, Hp1bp3, Hrg, Ibsp,
Ifrd2, Igfbp5, Incenp, Inhbe, Ip6k1, Kcna2, Kcnn4, Kel, Kgd4, Kifc1, Lig1, Lig4, Lmo4, LOC120102456, LOC685548, Lsm14a, Lsm5, Lyl1, Maf1, Marchf6, Mcm4, Mcm5, Med24, Memo1, Mgst1,
Mier1, Minpp1, Mki67, Mknk1, Mkrn1, Mmp14, Mpst, Mrpl53, Msl2, Mta2, Mthfd2, Mybl2, Myh9, Mylk2, Ncapd2, Ncaph2, Ndel1, Nedd4l, Nfe2, Nlgn2, Nmnat3, Nop53, Nptxr, Nup107, Nup210,
Nxt1, Ogt, Orc6, Pabir1, Pacc1, Pan3, Pcbp1, Pck2, Pdia3, Pecr, Phf2, Pip5k1b, Plcl2, Popdc2, Ppp1cb, Ppp1r9b, Prc1, Prdx2, Prg2, Prpf39, Prph, Prps1, Psme4, Ptpa, Ptpn11,
Ptpn6, Rab6a, Racgap1, Rack1, Rb1, Rbbp7, Rbm10, Rbm3, Rbm39, Rbm8a, Rec114, Resf1, Rfc3, RGD1564906, Rmnd5a, Rnpc3, Rnps1, Rpl10, Rpl23, Rps11, Rps15, Rps6, Rps8, Rpsa, Rrm1,
Rsad2, S100a9, Sdcbp, Secisbp2l, Selenbp1, Selenof, Serbp1, Serf2, Sertad2, Sfpq, Slc16a1, Slc30a9, Slc4a1, Sltm, Snrnp27, Snrpb, Snrpel1, Snw1, Snx3, Srsf5, Ssx2ip, St3gal5, Stmn1, Stradb, Swi5,
Synj1, Syvn1, Tacr1, Taf4, Tardbp, Tbce, Tcf19, Tcp11l2, Tfam, Tfrc, Tln1, Tlnrd1, Tmcc2, Tmed2, Tmem14c, Tmod1, Tmpo, Tnfsf13, Top1, Topbp1, Tpt1, Trak2, Trir, Tsc22d4, Tuba1b,
Tubb4b, Tubb5, Txn1, Uba2, Ube2b, Ube2j2, Ubqln4, Ucp2, Uhrf2, Urod, Use1, Usp32, Usp33, Usp7, Vdac3, Vps51, Wbp2, Wdr26, Xpo1, Xpo7, Ybx3, Ypel4, Zc3h15-ps3, Zfand6, Zfc3h1

Gene list: Etoposide-188 mg/kg in Corn Oil-Rat-Bone marrow-1d
